# CPC006 HT29 6H-BRD-K66792149-11.1

Organism: Homo sapiens
Source: Enrichr library LINCS L1000 Chem Pert
Set type: genes differentially expressed after treatment with a drug or compound
Resource: https://clue.io/

Up-regulated or higher (152):
ITPR1, GPR22, DDB1, GNAS, ADAM17, COPZ2, DPYSL3, INTS3, SYNGR3, HNRNPAB, CCDC106, EDEM3, BRD3OS, CAPN6, FDFT1, TSPAN3, ATP2B1, ADH5, GABRB3, ERLIN1, CLN8, DGCR11, UBQLN2, COL1A1, CFH,
SH3BP5, HUS1, FOXC2, VAV3, AKT3, CAPZA2, NFATC3, ARMC1, LSM14A, HEBP1, SORBS3, ABCA1, CACNG5, ALDH3A2, ALDH3A1, HSPG2, ASIC2, DLGAP4, GAS2, IL17RC, GMCL1, HNF4G, RAC2, GOLGA2, APMAP,
ANGPTL2, MIR9-1HG, FBXW10B, CRTC3, TBC1D9B, ANKRA2, KBTBD2, DNASE1L1, C5, ACSF2, AMZ2, ARHGEF3, CCR9, CCL25, CDHR1, MYO1F, CHMP1B, HIC2, EPHA3, IKBKE, ANKRD12, RBMX, TFDP2, CREB3L1, EPS8L1,
EBAG9, HLF, FN1, VWA7, DPM2, CEP72, C11ORF48, C6orf62, FAM149B1, ATG9A, CMKLR1, FRMPD1, GMPPA, BNC2, ASB4, DNAI2, KIF5C, CHRNG, HLTF, REEP5, CARMIL1, AMDHD2, ATP11A, CNPY2, DDIT4,
ASXL2, HOMER2, E2F2, ACTG1, BCL11B, PTK2B, APOE, C1QB, CEP76, CLN3, CREB1, CDC40, CCL17, CLDN7, CTBP1, SZRD1, BLTP1, CCDC22, ELAVL1, ACSBG1, DTL, POLD4, ARHGEF15, CENPS, ERGIC3,
BAP1, PKP3, HSD17B11, GULP1, LAMB4, KIF2C, HAGH, EP300, AP1M2, OR10J1, OR2B2, ASMTL, MARS1, C11orf71, AKR1B1, ARHGAP28, ADCYAP1, CD81, GATA1, JPT2, CCL18, ALDOB, APBB2, TMEM59L, ARPC2,
TCERG1, HEMK1

Down-regulated or lower (48):
TP53BP1, NR0B2, BTN3A1, COPB2, ITGB5, CDC42BPA, MAPKAPK2, CNDP2, CD84, FAM120A, CCS, CTTN, ARL6IP4, CACNA1S, BLNK, HROB, COPS7B, GFPT1, RECK, FUT6, BLOC1S1, COL4A3, CCL22, EBP, ASB1,
ATP6V1D, PCM1, NUS1P3, NR0B1, PLCB3, PRUNE1, CACNA1I, OXCT1, CYB5B, PPP1CA, DOCK9, ACTR5, EDNRA, PSMD10, PPP2R5B, ATF7IP, SPAG7, CYP2A7P1, ANAPC5, SKIC2, ADAMTS2, APOC1, AP3S2
